# SUCLG1

Organism: Homo sapiens
Source: CM4AI KOLF21J CRISPRi Gene Perturbation Atlas, Harmonizome

Up-regulated genes (231):
A1BG, ABCB11, ABCC11, ACAD11, ADRB3, AFG3L2, AIG1, ALDH1A2, ALLC, ANKRD2, APOC2, AQP4, ARHGAP40, ARHGEF9, ARMH2, ASAH2, ATOH8, ATP2B1, AWAT1, AXDND1, B4GAT1, BANF2, BATF, BMERB1, C1orf50,
C2, C22orf31, C5AR2, C6orf15, C7orf33, C8orf90, CACYBP, CAPN10, CARD10, CCDC122, CCDC38, CCNT2, CCR8, CD19, CD300LF, CD6, CD8B2, CDCA7L, CDH17, CELA2A, CERKL, CFAP144, CFI, CHD1, CHP2,
CHRDL2, CHRM1, CHST1, CLHC1, CMTM5, COL20A1, CORIN, COX8C, CPLX4, CREB3, CS, CSAG2, CSF3R, CTSK, CXCL13, CYP2A6, DCST2, DENND6A, DOCK11, DRC7, DRICH1, DUXB, DZIP3, EFCC1, EMCN,
EPHB3, F2RL2, FAM117A, FAM209A, FAM228A, FCN3, FGFBP1, FMO1, FOXC2, FOXE3, FOXN4, GABRA6, GALNT3, GATA1, GC, GIMAP4, GJD4, GLUD2, GOLGA7B, GOLGA8T, GPBAR1, GPR37L1, GPRC5D, HIC1, HIGD2B,
HJURP, HSD11B1, HTD2, HTRA4, HYAL3, IBSP, IFIT1B, IFIT2, IGFL4, IGIP, IL17REL, IL1R2, IRAG2, IRGM, IRX4, KHDC1L, KRT15, KRT83, LANCL3, LBP, LGALS3, LMO1, LOC124903372, LPA, LRRC3C,
LRRC72, LRRD1, LRRN4, LUZP4, MAGI2, MDH1B, MEFV, METTL21C, MRGPRX3, MTMR11, MYH6, MYL3, MYMK, NKX6-2, NOX1, NPBWR1, NPIPB9, NRCAM, NRG3, OPHN1, OR2A12, OR51M1, OR8A1, OR8D4, OXER1,
PAQR3, PATE1, PAX3, PCDHGA11, PCNX3, PDE1B, PGLYRP2, PLAAT2, PLCB4, PLCD4, PLEKHG4B, PLEKHG7, PLPP4, PLVAP, PNLIPRP2, POSTN, PRR15L, PRSS54, PSG6, RFPL2, RGCC, RHOXF2, RIPK3, RLBP1, RUNX3,
SAA4, SCEL, SCN2B, SCRG1, SDSL, SEC31A, SELP, SERPINB3, SETDB1, SFTPC, SH2D4B, SIGLEC11, SLC22A8, SLC35G5, SLC9A9, SLCO2B1, SMIM43, SPAAR, SPDYC, SPDYE6, SPINK13, SSTR1, SSTR4, STAP1, SYT11,
SYT12, TAOK1, TBC1D3, TBX10, TBX21, TCERG1L, TDO2, TEKT5, TEX13D, TGDS, THEM5, THOC1, TMC7, TMEM71, TMEM88, TOR1B, TRPM1, TRPM2, TSPAN17, TTC9B, UBE2G2, UBR2, VAX2, VIT, XRN1,
YKT6, ZC2HC1B, ZFP57, ZNF157, ZNF467, ZNF804B
